Gene list: MGS949 Murine age8wk heart isoproterenol induced cardiomyopathy v exercise induced cardiac hypertrophy GSE18801
Species: Mus musculus
Database: Enrichr library SysMyo Muscle Gene Sets
Study: GSE18801
Set type: genes differentially expressed in disease samples or models against controls
Resource: http://sys-myo.rhcloud.com/

Up-regulated or higher (254):
2310016G11Rik, 2410006H16Rik, 2610028H24Rik, Aars1, Abca7, Abhd4, Ablim3, Acer2, Actr1a, Ada, Adamtsl4, Adcy4, Adgrf5, Adgrg1, Ahsg, Anapc2, Aoc3, Ap1m1, Ap3d1, Apobec3, Apod, Arap3, Arrb2, Atf6b, Atg13,
Atg16l2, Atosa, Atox1, Atp13a1, Atp5mj, Atp6v0b, Atp9a, Atraid, Atxn2l, Axl, Bmal1, Bmp1, Brms1, C1qa, C1qb, C1qc, Ca4, Capn2, Card10, Carhsp1, Caskin2, Ccl12, Ccn2, Cebpd, Cerk,
Cers6, Chil3, Cldn15, Clec4d, Clec4n, Cnksr1, Cnot12, Cnot3, Col4a2, Cpsf1, Cry2, Ctnnal1, Ctsd, Ctsh, Ctsl, Ctsz, Cyb5r3, Cyp1b1, Cyth4, D630024D03Rik, Dctn1, Dctn2, Dhx8, Dnajb2, Dtx3,
Ecm1, Eif2ak4, Eln, Elovl1, Elovl5, Entpd1, Nbl1, Evl, F13a1, Fads3, Fam110d, Fam193b, Fam234a, Fas, Fbln2, Fbxo31, Fcer1g, Fcgr3, Flii, Fxyd5, Gak, Galnt15, Galnt18, Gngt2, Gpsm3,
Gramd1a, Grn, Gucd1, H19, H3c15, H4c8, H4c9, Harbi1, Higd1b, Hmg20b, Iah1, Ifi30, Ifitm2, Ifitm6, Ift74, Igfbp6, Il3ra, Ints3, Itga5, Itgb5, Kank3, Kmt2b, Lcn2, Lemd2, Leng1,
Lgmn, Limd1, Lox, Lrp5, Lrrc45, Ltbr, Ly6a, Ly96, Lypd8l, Lyz2, Map3k6, Map3k8, Map4k4, Mapkapk3, Mcf2l, Mcm3ap, Mfap4, Mgp, Mib2, Mical1, Mkrn1, Mmp11, Mmp2, Mmp3, Morn2,
Ms4a6d, Msantd3, Mxd4, Nfya, Noc2l, Nos3, Notch4, Nupr1, Paf1, Palm, Pcdh1, Pcif1, Pecam1, Pgd, Pgs1, Pi16, Piezo1, Pla2g7, Plod3, Pmm1, Pnpla7, Ppil6, Ppp1r12c, Pprc1, Prg4,
Prkcd, Prkcsh, Pkd1, Prkd2, Prodh, Prr14, Prrg2, Ptcd1, Ptgds, Pth1r, Puf60, R3hcc1, Rab11fip3, Rad52, Rasl10a, Rbl2, Rbp1, Rhog, Rnf215, Robo4, Rusc2, S100a8, S100a9, Saa3, Sbf1,
Scaf1, Sema3f, Sema3g, Serpina3n, Sh3gl1, Shank3, Sidt2, Slc10a6, Slc43a3, Slc44a2, Slc7a6os, Snhg12, Snhg5, Snord104, Sorbs3, Xdh, Spns2, Stat6, Susd6, Sympk, Synpo, Szt2, Tcn2, Tgfb1, Tgm2,
Thbs2, Timp1, Tjap1, Tlr4, Tmbim1, Tmem184b, Tmem82, Trmt5, Trp53i11, Trpv4, Txn1, Tyrobp, Uaca, Ucp2, Unc119b, Upf3a, Uqcr10, Ushbp1, Uvrag, Vat1, Vwf, Wnk4, Ypel3, Zc3h7a, Zfp598,
Zfp775, Zfp825, Zfyve1, Zyx
